Gene set: nifedipine-335
Species: Homo sapiens
Database: Harmonizome dataset CMAP Signatures of Differentially Expressed Genes for Small Molecules
Set type: small molecule perturbation
Association: gene-small molecule associations by differential expression of gene following small molecule perturbation
Measurement: gene expression by microarray

Increased expression (95):
ABHD2 ADAM22 AGFG2 AGRN ANK1 APBB1IP ARAP3 ATP6V0A1 ATXN2L BAZ2A BCL11A BMAL1 CALY CAV3 CD19 CD2 CHD5 CHERP CIDEA CRYBG2 CTDSPL CYP3A5 EFNB3 ELMO3 EMID1
EPHB1 EXOC6B FAM110D FAM234B FGR FOXRED2 FTCD FYB1 GAL3ST4 GJC1 GSK3A H3C12 HNF4A HOXB7 IL11 IL5RA KCNMA1 KIAA1614 LAPTM5 LHPP LIN7A LUZP1 MAFF MELTF MINDY3
MINK1 MMP8 MTARC1 MTMR8 MZF1 NOTCH3 NR4A1 NRGN OGFR OR2F2 ORC4 OVOL1 PHC1 PHF20 PLPPR2 POLG PRDM14 PRG2 PTPN7 REN RFPL2 RGR SCLY SF3A2 SH3GL3
SIGLEC7 SIX6 SLC11A2 SPEG SRPK2 STAG3 STARD8 SVEP1 SYNGR1 TBL1X TCEA2 TMF1 TRMT2A UBE2O UCP1 VAC14 VCAM1 ZNF117 ZNF3 ZNF460

Decreased expression (100):
- A2M (alpha-2-macroglobulin)
- ACAD10 (acyl-CoA dehydrogenase family member 10)
- ACBD4 (acyl-CoA binding domain containing 4)
- AHR (aryl hydrocarbon receptor)
- ALPK1 (alpha kinase 1)
- APOBEC3C (apolipoprotein B mRNA editing enzyme catalytic subunit 3C)
- ARHGAP45 (Rho GTPase activating protein 45)
- ARHGDIB (Rho GDP dissociation inhibitor beta)
- ASIP (agouti signaling protein)
- AXIN1 (axin 1)
- B3GNT4 (UDP-GlcNAc:betaGal beta-1,3-N-acetylglucosaminyltransferase 4)
- BICD1 (BICD cargo adaptor 1)
- CA5BP1 (carbonic anhydrase 5B pseudogene 1)
- CDH22 (cadherin 22)
- CEND1 (cell cycle exit and neuronal differentiation 1)
- CLCN5 (Cl-/H+ antiporter 5)
- CLDN14 (claudin 14)
- CLPB (ClpB family mitochondrial disaggregase)
- CLTCL1 (clathrin heavy chain like 1)
- CNKSR1 (connector enhancer of kinase suppressor of Ras 1)
- CRHBP (corticotropin releasing hormone binding protein)
- CRTAC1 (cartilage acidic protein 1)
- CTLA4 (cytotoxic T-lymphocyte associated protein 4)
- CYP20A1 (cytochrome P450 family 20 subfamily A member 1)
- CYP2B7P (cytochrome P450 family 2 subfamily B member 7, pseudogene)
- CYP2J2 (cytochrome P450 family 2 subfamily J member 2)
- DGKD (diacylglycerol kinase delta)
- DHX8 (DEAH-box helicase 8)
- ELP6 (elongator acetyltransferase complex subunit 6)
- EPX (eosinophil peroxidase)
- ERO1A (endoplasmic reticulum oxidoreductase 1 alpha)
- FLJ11710
- FOLR2 (folate receptor beta)
- FOSL1 (FOS like 1, AP-1 transcription factor subunit)
- FOXN2 (forkhead box N2)
- GALK1 (galactokinase 1)
- GPR19 (G protein-coupled receptor 19)
- GPR21 (G protein-coupled receptor 21)
- GUCA2A (guanylate cyclase activator 2A)
- HDAC11 (histone deacetylase 11)
- HERC3 (HECT and RLD domain containing E3 ubiquitin protein ligase 3)
- HMX1 (H6 family homeobox 1)
- IRX4 (iroquois homeobox 4)
- JOSD1 (Josephin domain containing 1)
- KHDRBS3 (KH RNA binding domain containing, signal transduction associated 3)
- KLF2 (KLF transcription factor 2)
- L1TD1 (LINE1 type transposase domain containing 1)
- L2HGDH (L-2-hydroxyglutarate dehydrogenase)
- LEFTY2 (left-right determination factor 2)
- LHX6 (LIM homeobox 6)
- LOC100127972
- LY6D (lymphocyte antigen 6 family member D)
- MAP3K6 (mitogen-activated protein kinase kinase kinase 6)
- MCOLN1 (mucolipin TRP cation channel 1)
- NDN (necdin, MAGE family member)
- NLRP2 (NLR family pyrin domain containing 2)
- OAS3 (2'-5'-oligoadenylate synthetase 3)
- ONECUT2 (one cut homeobox 2)
- PALS2 (protein associated with LIN7 2, MAGUK p55 family member)
- PCDHB3 (protocadherin beta 3)
- PCOTH (prostate and testis expressed opposite C1QTNF9B and MIPEP)
- PHEX (phosphate regulating endopeptidase X-linked)
- PIGZ (phosphatidylinositol glycan anchor biosynthesis class Z (Gwada blood group))
- PNMT (phenylethanolamine N-methyltransferase)
- PPP2R2D (protein phosphatase 2 regulatory subunit Bdelta)
- PRSS50 (serine protease 50)
- RAPGEFL1 (Rap guanine nucleotide exchange factor like 1)
- RASIP1 (Ras interacting protein 1)
- ROPN1B (rhophilin associated tail protein 1B)
- RORC (RAR related orphan receptor C)
- RPAP2 (RNA polymerase II associated protein 2)
- RSAD1 (radical S-adenosyl methionine domain containing 1)
- SATB1 (SATB homeobox 1)
- SCAI (suppressor of cancer cell invasion)
- SETBP1 (SET binding protein 1)
- SLC35F5 (solute carrier family 35 member F5)
- SLC46A3 (solute carrier family 46 member 3)
- SLC9A5 (solute carrier family 9 member A5)
- SOCS7 (suppressor of cytokine signaling 7)
- SOX17 (SRY-box transcription factor 17)
- SPRR2B (small proline rich protein 2B)
- STEEP1 (STING1 ER exit protein 1)
- TBXT (T-box transcription factor T)
- TGM5 (transglutaminase 5)
- TM7SF3 (transmembrane 7 superfamily member 3)
- TMEM8B (transmembrane protein 8B)
- TNFRSF13B (TNF receptor superfamily member 13B)
- TUBA4B (tubulin alpha 4b)
- TUBB1 (tubulin beta 1 class VI)
- UBXN2B (UBX domain protein 2B)
- USP18 (ubiquitin specific peptidase 18)
- USP27X (ubiquitin specific peptidase 27 X-linked)
- VCPIP1 (valosin containing protein interacting protein 1)
- VIPR1 (vasoactive intestinal peptide receptor 1)
- WDR18 (WD repeat domain 18)
- WNT7A (Wnt family member 7A)
- XYLT1 (xylosyltransferase 1)
- XYLT2 (xylosyltransferase 2)
- ZNF652 (zinc finger protein 652)
- ZSCAN31 (zinc finger and SCAN domain containing 31)
